Organism: Homo sapiens
Source: Harmonizome dataset LINCS L1000 CMAP CRISPR Knockout Consensus Signatures
Set type: gene perturbation
Association: gene-gene associations by differential expression of gene A following perturbation of gene B
Measurement: gene expression by L1000 assay

Increased expression (250):
ZDHHC6, TM9SF3, MYOF, CST7, SLC7A11, PRKCH, HSPA5, CEMIP, PGAM1, DNAJA1, ANXA1, CXCL10, TPM4, CXADR, MET, SLC1A3, BIK, NDRG1, ALOX5AP, SLC7A5, REEP5, PEA15, ETNPPL, TNFSF10, SLC2A1,
H2BC5, TARBP1, KLRK1, EMX2, CARMIL1, VEGFA, HOXB7, HSPD1, AUTS2, GZMA, MXI1, KYNU, DAZAP2, CNOT4, TARS1, BHMT, GCLC, TMPRSS4, KRT6A, PRSS21, SPRR3, CD3E, CXCL9, SET, CD69,
FOLR1, SLC2A3, GADD45A, CA2, ARHGEF3, SLC38A2, PRF1, GDI2, SORL1, CTSB, PRKCQ, DUSP10, PPP1R16B, PUF60, CCNA2, IL2RB, PLEK2, WAC, CXCL8, SGK1, IL2RG, RIDA, SERPINB2, PTGER4, RND3,
NPM1, C21orf91, TOX, GNA13, HDAC9, CD2, ABLIM1, NMD3, ADAM10, SORD, RALB, GSR, ATP6V1C1, BCL11A, ELL2, JUNB, CHMP5, HSP90AA1, MPO, DKK1, BPGM, LPXN, FYB1, CTTN, SCGB2A1,
MMP12, SERINC1, HSPE1, AGPS, PFKP, EXOC5, CX3CR1, UXT, GADD45B, P2RX5, RAB32, CITED2, PODXL, EPAS1, ERAP2, CD58, ADM, IKBKE, SAT1, SLC14A1, CTBP2, HSPA1A, UPK1B, SLC6A1, KRT13,
PERP, SNX11, AIM2, CHAC1, PRNP, CLEC2D, CLEC2B, GPR18, COG7, EGLN3, DCLRE1C, MAFF, MED1, AOC1, CXCL11, ATF4, SNAPC3, MAP7, POLG2, TGFBI, ABHD17B, EIF2S2, GRAMD2B, EVI2A, PTK2,
YIPF5, PARP8, CANX, SLC35F2, RHOB, STOM, PDCD6, YME1L1, YWHAH, TFRC, GZMK, TGIF1, MATR3, MCL1, RCAN1, HACD3, CD27, ARK2N, DLG1, CD3D, ZBTB35, MS4A3, S100A2, HSPA4, NFYA,
GALNT3, S100A11, DHX32, ZFAND5, ZNF395, IRF1, EIF5, MAT2B, OGA, CD200, KPNA4, MID1IP1, YAP1, CXCR4, GLUD2, HSP90AB1, NFE2L2, ZBED2, ADH5, HMOX1, PDE4B, IFNG, RSRC2, SHTN1, YWHAQ,
ZBTB38, NKG7, CYP4A11, DDX5, ZNF394, B3GNT2, LASP1, GSTP1, PPP2CB, TRAM1, SYT1, RBM39, GNLY, CD8A, TMEM176A, MNDA, PAICS, VLDLR, IGLL1, GZMB, PPP1R15A, TRIB2, CSRP2, SUPT3H, FUT9,
RASGRP1, ABCG2, HOXA1, FOSL2, ADAM28, CCNB1IP1, YWHAZ, PADI3, SLC25A46, CTSW, PSMB7, TGFBR2, CLDND1, BANK1, ALDH5A1, ALDH7A1, PREPL, RUNX3, TM2D1, MARCHF5, ZNF536, APOL1, CAPRIN1, LCK, MMP10

Decreased expression (250):
FABP4, EEF1A2, SRPX, LCP1, MGP, CYP1B1, TSPYL5, CHRDL1, APOD, GAPDH, MDK, DNMT3A, CXCL14, ADH1B, SERPINF1, THBS4, NPY1R, SCUBE2, PDGFRL, DCN, SYNM, CFD, DLK1, G0S2, ADIPOQ,
GAS1, GPX3, SORBS1, ISG15, PLN, FADS1, CILP, SPARCL1, CD36, SYNGR3, USP7, NDN, FBLN1, POSTN, TUBA1A, GPC3, ELK3, TAGLN, FASN, DPT, ARID4A, COX7A1, CRISPLD2, DPYSL3, COL6A2,
ASPN, PTP4A3, PLBD1, DES, FN1, FBLN2, NSDHL, LTBP2, PDLIM5, HOPX, TMT1A, PDLIM3, AZGP1, SPINK1, ANPEP, MFAP5, SELENOP, PLA2G2A, SERPINA3, ANO10, TIMP3, ZCCHC24, CDC20, TFPI, MFAP4,
IGF1, MCOLN1, ISLR, IFITM1, COL14A1, RPS4Y1, FRZB, GAL, TMSB15A, TBC1D9, IGFBP5, ZNF423, GSTM3, KLHL21, AKR7A2, TMX4, BAD, AOC3, RARRES1, CRIP2, MYH11, FGFR1, HMGB3, NXN, RNASE1,
TNNI2, ACTA1, GULP1, ARMCX1, IFI6, DBN1, TM7SF2, PLAT, NID1, ABCA8, PTGIS, SMTN, SLIT2, FHL1, PLIN1, KLHL41, LRRC17, SUB1, ANXA6, LTBP4, MX1, FKBP1B, TIMP4, IMPA2, CLGN,
DNAJA3, DHRS2, KANK2, PRKAR2B, PPP1R1A, NIBAN1, OBSL1, NPTX2, GLS, RHOD, IDH2, NFIB, ALDH1A1, PDPK1, SLC24A3, ICAM2, PEG10, MAMLD1, AKAP12, DHCR24, TWIST1, SPARC, SFRP1, PTGER3, CLEC3B,
COL3A1, ITPR3, SPON2, STK39, SIDT2, POLR2D, RTN2, EMP2, MB, CYP51A1, TIMP1, ARPP19, AQP1, COL9A3, ACTG2, COLEC12, LMOD1, C1R, PXDN, AGR2, GLOD4, ADRA2A, TNS1, SOX11, FLNC,
CCL21, RAMP1, GLB1L2, TCFL5, EDNRA, ARHGAP6, WWTR1, SRM, ACAT2, MYO5C, FXYD6, ATP1A2, PLK1, CIDEA, ENPP1, LEPR, ABCA5, KLK5, TSPAN13, SPINT1, SEMA4C, DPYSL2, FCGRT, CKM, CIDEC,
LST1, LPIN1, MYH10, LYVE1, MYLK, PDZRN3, TEAD4, TXNIP, KLF11, MYBL2, PENK, PRKCZ, LAMC1, CXCL12, ALDH1A2, SPAG16, NSG1, NINL, A2M, NOVA1, IFITM2, AMPD1, FAM110B, TRIM14, TECR,
GUSB, THOC6, ANGPTL2, GPD1L, OLFM4, ALOX5, F13A1, COMP, EFNB2, CHFR, DCXR, FST, EMILIN1, ELOVL6, TMEM45A, OGN, NETO2, NID2, LYZ, DLG5, ARHGEF40, CBR3, TACC3, FBXO2, MIA

Set: SH2D2A
SH2 domain containing 2A. This gene encodes an adaptor protein thought to function in T-cell signal transduction. A related protein in mouse is responsible for the activation of lymphocyte-specific protein-tyrosine kinase and functions in downstream signaling. Alternative splicing results in multiple transcript variants. [provided by RefSeq, Mar 2010] (NCBI Entrez Gene Database, 9047)
Link: https://ncbi.nlm.nih.gov/gene/9047
